# Neratinib (maleate)_SW48

Organism: Homo sapiens
Source: Harmonizome dataset Tahoe Therapeutics Tahoe 100M Perturbation Atlas
Set type: drug perturbation
Association: gene-drug perturbation associations by differential expression of gene following drug perturbation
Measurement: gene expression by RNA-seq

Neratinib (maleate) perturbation in SW48 cell line (Tahoe Therapeutics)

Increased expression (100):
ITGA2, PHLDA1, AREG, HSP90AB1, EEF2, PLAUR, TXNRD1, DSPP, EZR, MACF1, GCLC, AHNAK, LAMC2, ANXA1, MYO5B, RPL3, PCBP2, NDRG1, YWHAZ, SLC2A1, RNF43, FERMT1, MYH9, FAT1, UGDH,
KTN1, ITGB1, PKM, FLNA, PDE4B, RPS18, CDCP1, GPAT3, CPOX, ITPRID2, POTEF, KLF6, RALGPS2, NAV2, PLEC, HMGA1, EMP1, ANXA11, ANXA2, ERO1A, MBOAT2, SCD, EREG, PFKP, TOP1,
IGFBP3, IGSF9B, EGLN1, HNRNPA1, KIAA0040, SNX9, TPM3, TPM4, AXIN2, LDHA, NPM1, TJP1, USP6NL, DST, UPP1, RAB10, EIF4G2, PRELID2, RBM25, IL4R, HSPA8, C3orf52, DYNC1H1, NIBAN2, ANKRD36,
FHIP1A, ZFP36, BDP1, EVA1C, RAPGEF2, KIF1B, CKAP5, TGFBR2, ARHGEF1, KCNK1, DSC3, ARRDC3, AVL9, ERC2, MOSPD1, CCDC71L, LRBA, TAC4, EPHA2, ARHGEF2, BNIP3L, RPS6KA3, FZR1, ANKRD12, ZEB1

Decreased expression (100):
CD55, PTMA, IER3, VCL, RAD51B, FLOT1, TPT1, TMSB10, RPL35A, IMMP2L, LAMA4, RPL34, HSPA5, SYNE2, HDAC2, RPS24, FRAS1, RPS6, CUX1, HSP90AA1, RPS8, LOC102724023, RPL9, FHIT, RPL23,
ZCCHC7, GAPDH, GPC5, CD36, SQSTM1, RPL26, OSBPL3, RPL12, MTAP, TRAF3, ABR, GPHN, PPP3CA, EHBP1, MTHFD1L, CTDSPL, RPLP1, CMSS1, EXT1, RPS17, RAB7A, RPS21, RPLP2, MBNL1, VMP1,
RCOR1, RPL37A, CMIP, RPS15, PARD3, RPL8, RPS25, SLCO1B3-SLCO1B7, RPS5, CDK13, LGALS3, AKAP13, RPS19, PMEPA1, ANKRD17, RPS27A, SMURF2, TANC1, SETD5, MAML3, TAS2R14, RPL7A, RPS23, TNS3, HERC4,
RUNX2, EGR1, KLF3, NF1, SLC12A2, SBF2, SGPP2, PPFIBP1, IARS1, NFIA, RPLP0, UBAP2, SMAD3, DOCK5, CCSER1, SERBP1, GAREM1, RPS16, RPL11, RTN3, SIPA1L3, PUM2, FTL, SMYD3, GMDS
